Organism: Rattus norvegicus
Source: Enrichr library DrugMatrix
Set type: genes differentially expressed in rat or human cells and tissues after a compound
Resource: https://ntp.niehs.nih.gov/drugmatrix/

Up-regulated or higher (348):
A2m, Abcb6, Abcc2, Abhd2, Acaa2, Acadl, Acadm, Acads, Acadvl, Acta1, Acta2, Acy1, Adam15, Adh1c, Adtrp, Agt, Ahcy, Ak3, Akr1a1, Akr1c14, Aldh3a2, Anapc2, Anp32a, Anpep, Anxa5,
Ap3m1, Apoa1, Apoa2, Apoc1, Araf, Arl6ip5, Arpin, Atosb, Atp5f1d, Atp5mc1, Atp5mc3, Atp6ap2, Babam2, Bin1, Bsg, C13h1orf115, C17h6orf62-ps1, C3, C5h1orf174, Cacul1, Canx, Cavin3, Ccdc47, Ccn2, Ccng1,
Cd2ap, Cdh1, Cfi, Chkb, Cideb, Cks2, Clcc1, Clpp, Clta, Cmtr1, Cnp, Cog3, Copb2, Copg1, Cops9, Copz1, Coq4, Cox18, Cox7a2l, Csrp1, Cstb, Ctbp1, Ctdsp1, Ctf1, Ctsf,
Cyb561, Cycs, Cyp1a2, Cyp2c22, Cyp2f4, Dcakd, Ddi2, Dnajc3, Dnase2b, Dnpep, Dohh, Dpp4, Dsp, Dstn, Dusp3, Dusp7, Ebp, Eef2, Eif3g, Eif4e2, Emc10, Enc1, Ephx1, Ergic1, Etf1,
Ethe1, F10, Fads1, Fads3, Fahd2a, Fam111a, Fat1, Fetub, Flna, Fth1, Furin, Gabarap, Gars1, Gfer, Glmp, Glul, Glyatl2, Gnai3, Golga7, Gpnmb, Gpx2, Gpx3, Grhpr, Gspt1, Gstm1,
Gstp1, Gypc, Hadh, Hadhb, Hao2, Hcfc1r1, Hexa, Hp, Hprt1, Hrg, Hsd17b6, Hsd3b7, Hspa8, Hspb8, Htra1, Iars1, Ibsp, Ide, Ifrd1, Ing4, Ip6k1, Itgb1, Itih3, Itih4, Jup,
Kcna2, Kdelr1, Khk, Klf6, Kmt2b, Lamp1, Lamp2, Laptm4b, Lcn2, Ldhal1, Lgals3, Lhpp, Litaf, LOC100125365, Lsr, Lurap1l, Lypla2, Mal2, Manba, Mfge8, Mgat1, Mgat3, Mif, Minpp1, Mkln1,
Mrpl15, Mrpl28, Mrpl9, Msrb1, Mterf4, Mtus1, Myadm, Myh9, Ndufb10, Ndufs7, Nek9, Ninj1, Nipsnap3a, Nit1, Nr1h3, Nrep, Oxa1l, P4ha2, P4hb, Pabir1, Pah, Pcbp1, Pccb, Pdia4, Pdk1,
Pdlim5, Pef1, Pelo, Pfdn1, Pgap6, Pgk1, Pgls, Pgrmc1, Phpt1, Plbd2, Plcg1, Plg, Plin3, Plk2, Pmvk, Pon1, Pon2, Ppm1b, Ppp1cb, Ppp2ca, Ppp2cb, Proc, Prph, Psat1, Psma1,
Psma4, Psmb10, Psmb3, Psmb7, Psmc4, Psmd5, Psme3, Psme4, Ptgr1, Puf60, Pyroxd2, Rarres2, Rbbp7, Rbm10, Rbm3, Rbp1, Reep6, Rela, Retsat, Rexo2, Rhoa, Rnf10, Rnf130, Rnf19a, Rnh1,
Rpl10, Rpl10a, Rpl12, Rpl6, Rps15, Rpsa, Rrp7a, Rsad2, Samm50, Sars1, Sc5d, Scamp2, Scamp4, Sdcbp, Sdf4, Sdhb, Selenbp1, Selenop, Selenow, Septin2, Serp1, Serpina3c, Serpina3m, Serpina3n, Sft2d2,
Skap2, Skic8, Slc12a7, Slc22a1, Slc22a18, Slc2a2, Slc3a2, Slc4a4, Smim14, Snw1, Sorbs2, Sox4, Sqor, Srrm2, Srsf11, Srsf5, Ssr2, Stap2, Stat3, Stbd1, Stk38, Stx4, Sult1a1, Swi5, Tagln2,
Tars1, Tbca, Tcp1, Tdrd7, Tfrc, Timm13, Timm8a1, Tln1, Tm4sf4, Tmem222, Tmem223, Tmem256, Tmem43, Tpm4, Tpp1, Tprg1l, Tram1, Trap1, Trim28, Tsen34, Tsku, Ttc1, Tubb4b, Tubb5, Txndc12,
U2surp-ps1, Ube2g2, Ube2j1, Ubl3, Ubqln1, Ugdh, Ugp2, UGT1A6, Use1, Uso1, Usp5, Vdac2, Vkorc1, Vmp1, Vps36, Vtn, Wbp2, Wdr83os, Wfdc2, Wsb2, Ywhah, Zfp688, Zwint

Down-regulated or lower (252):
Acsl4, Adora1, Adora3, Agrn, Ajuba, Akr1b15, Alb, Alcam, Aldh16a1, Ammecr1l, Ankrd13c, Apcs, Apoe, Armc10, Asgr1, Atp5f1a, Atp5f1c, Atp5pb, Atp6v1f, Avpr1a, Azgp1, Bag3, Baz1b, Bcas2, Bms1,
Bri3, Bud31, Bzw1, C18h18orf32, C1h11orf98, C1qbp, C1s, C4bpa, C4bpb, C9, Ca3, Capn15, Ccl2, Cd14, Cd302, Cd63, Cdc42, Cdc50a, Cdh17, Cebpd, Cfl1, Chordc1, Churc1, Ciao2b, Cisd1,
Clk2, Cnn3, Col4a1, Comt, Comtd1, Cp, Cr1l, Csgalnact2, Cxcl1, Cxcl9, Cyp1a1, Cyp2c11, Cyp2c6, Cyp2e1, Cyp3a18, Cyp51, Ddx50, Depp1, Dnaja2, Dnajc15, Dnttip2, Dot1l, Dynll1, Ebpl, Eef1b2,
Eif4ebp1, Eif5, Elovl1, Enpep, Enpp3, Ephx2, Esam, Esd, Fabp1, Fam32a, Fam98a, Fkbp11, Fkbp1a, Fmo5, Gbe1, Gc, Gclm, Glod5, Gmfg, Grk2, Grpel1, Gsta2, Gsta3, Gstt3, Gtf2b,
Havcr1, Hdhd5, Hmgn1, HSD3B, Hspa5, Hspbp1, Hspe1, Ints13, Itm2c, Itpa, Jagn1, Kansl2, Ldha, Ldhd, LOC100910973, LOC120101643, LOC494529, LOC685548, Lrp2, Lrrfip2, Lsm5, Lyve1, Macroh2a1, Maml3, Mast4,
Memo1, Mgmt, Mgst1, Mmgt2, Mrfap1, Mrpl17, Mrpl41, Mrps30, Mrps7, Mtpn, Ndufa3, Ndufa5, Ndufaf8, Nedd8, Nfe2l2, Nifk, Nlgn2, Nme2, Nop58, Npc2, Nptn, Nqo1, Nsa2, Nubp1, Olig1,
Orm1, Osbpl9, Ostf1, Palm2akap2, Pdia3, Pdlim1, Pdrg1, Pecr, Pfdn2, Pfdn5, Pgam1, Pkp2, Plaat3, Plpp2, Pnrc1, Pofut2, Pole4, Polr2g, Popdc2, Ppa1, Pqbp1, Prdx1, Prkci, Prkd2, Prpf39,
Prps1, Psma2, Psma5, Psma6, Psmc5, Psmd6, Ptpn11, Pts, Pum3, Rab11a, Rab5if, Raly, Rars2, Rbis, Rbm8a, Renbp, RGD1563521, RGD1564906, RGD1565157, Rheb, Rhoc, Rnls, Rpl21, Rpl23, Rpl39,
Rps10, Rps11, Rps17, Rps20, Rps3a, Rps8, Rraga, Rsl1d1, Scn4a, Scp2, Serbp1, Serpina10, Sert1, Shfl, Slc25a3, Slc31a2, Slc39a4, Smagp, Snrnp27, Snrpel1, Snx3, Sod1, Sod2, Sparc, Spp2,
Stt3b, Sub1, Sumo3, Tacr1, Tardbp, Tceal9, Tgm2, Timm23, Tmed10, Tmed9, Tmem69, Tnfaip1, Tpt1, Trappc10, Trpm7, Tuba1b, Txn1, Uba2, Ube2j2, Ufsp2, Unc50, Uqcrc2, Uqcrh, Utp3, Vps51,
Xpo1, Zfp36l1

Gene set: D-Galactosamine-470 uM in DMSO-Rat-Primary rat hepatocytes-0.67d
